Organism: Homo sapiens
Source: Enrichr library LINCS L1000 Chem Pert Consensus Sigs
Set type: genes differentially expressed after treatment with a drug or compound
Resource: https://maayanlab.cloud/sigcom-lincs/#/Download

Up-regulated or higher (245):
EFR3A, PSMD2, RERE, TRAPPC3, PSMD3, BCHE, PLS3, GRB7, CXCL14, TNC, SDHC, MCM6, RGS16, ZNF22, USP9Y, RP2, RGL2, LPCAT1, LRRC15, UGT2B17, SCRG1, CEP57, NME1, ADGRL3, SHROOM2,
DGCR2, LUC7L3, CHN1, NELL2, HILPDA, MREG, S100A8, MAP4K1, AP5M1, CRH, RRS1, ACTL6A, CCN3, GFAP, MYO6, PRUNE2, LACTB2, ALG8, PTPRD, CCDC47, ATXN1, UNC50, CDC20, CLPX, CENPU,
NAP1L3, TCTA, SKP2, GOLIM4, TXNDC9, PPFIA1, ZNF395, S100A7, SEMA4C, NRIP1, FADD, MFAP4, STMN2, EIF1AY, MCM4, UBE3C, CD8A, NEFM, GPM6B, CNPY3, METTL3, LAMC1, SEMA5A, FAM110B, ENO2,
S100A14, CLCA1, PLXNA1, CPA3, APOBEC3B, PCNA, DAB2, LUM, BHLHE41, KDM5D, SERPING1, XCL1, IGFBP5, COMT, ABCB1, CHRNA1, SPRR1B, UXS1, S100A9, TIMM22, NEUROD1, SSX1, RACGAP1, MED24, EPS8,
RCAN2, ACACA, CSTF2T, CAMKK2, C1S, GALNT1, REV3L, MKNK1, APOD, ABL1, SI, AIM2, PTPRZ1, KRT20, RPS4Y1, OLFML3, INSM1, TPST1, IGFBP4, AGA, VDAC3, DNAJC12, STX6, C1R, GATA3,
VLDLR, ADAM9, CX3CR1, DPP4, TRIO, INPP4A, LPXN, HAPLN1, FAM3C, ALOX5AP, NRN1, SCG5, CHGB, C1QTNF3, NRCAM, PCSK1, DDX3Y, KCNS3, CNR1, TMEM43, RXRA, PLPP3, TNFRSF11B, SERPINI1, CANT1,
CDYL, SOSTDC1, PTN, PKM, SERPINB2, NPTN, TRIM9, TNFAIP6, VCAM1, SPTSSA, SERPINF1, CXCL13, DCPH1, IL2RB, MLH1, MED1, DHRS2, TMEM132A, ZWINT, GZMB, MELK, KCTD3, CLU, NAT1, PCLAF,
GRIA2, TMEM14A, SETBP1, SOX11, CBX1, ZMIZ1, ATP2A2, TSPAN12, ATP13A3, STMN1, NAA40, TFPI2, TUBB2B, AMACR, CTNNA2, CPB1, TOP2A, SCGB2A2, SFTPB, KBTBD11, RAD23B, MTRR, CDK5R1, ADAMTS1, SNX7,
TSKU, COPB2, KRT6A, PPIC, PFN2, ZIC1, UBE2A, CDH18, PARP2, THBS3, KIAA0753, SMYD2, CELF2, ICMT, GGH, CTSA, ADARB1, SLC2A5, F13A1, DNMT1, CAMK2N1, KLHL21, CTSO, CTSC, ICAM1,
GOLGA8A, IGFBP6, GPATCH8, EZH2, SOCS1, WDR12, NUP210, EMC2, DEFA5, RAB11A, DEFA6, HMGB3, DCLK1, PGAP3, KRAS, KIF20A, FKBP11, CDC42EP3, ACSL5, EFHD1

Down-regulated or lower (241):
SERPINB9, CHMP4A, CXCL8, TMEM123, INSR, DKK3, SERPIND1, SAT1, GUK1, VWF, NUP93, SLC16A1, GCNT3, MSLN, HP, CLTB, CPS1, OPHN1, NUTF2, NINJ1, DEFB1, JAG1, TF, OSBPL2, TESC,
KLK10, CEACAM6, CLIC1, ADIRF, SLC27A2, CSGALNACT1, PCYOX1, CDKN1A, CEACAM8, RGCC, NR4A2, MSMB, STOM, SELENOW, SIK1, MT1F, ISG15, CA2, KCNQ1, CEACAM1, LXN, GPRC5A, GMPR, GNB2, NR4A1,
TUBA4A, ANO1, EPHA3, CYP4F3, TNIP1, FABP5, BCL2L1, RNF141, SERPINB5, ANXA10, PRELP, CAV2, NQO2, PDP1, ZNF423, DHRS3, ID1, CTSL, FKBP1B, IQGAP2, MARCO, TSPAN8, FLNA, TSPAN1, DMBT1,
KLF2, RHOF, STC1, PSMB10, SPINT2, EPHX1, RNF138, ITPRID2, SGK1, BID, KYNU, FSD1, HYOU1, FOXC1, ANXA3, GMDS, MMP12, TMEM63A, SLC44A4, EPHA2, TRA2A, G0S2, MUC16, NR2F1, LGALS2,
RIPK4, CTNNB1, ALB, KLK11, GPX3, CIRBP, ATP2A3, WFS1, CLMN, PLIN1, PLAC8, DEFA4, TCN1, ATP10B, IVNS1ABP, TFF1, EBP, MLPH, CEACAM5, ILK, RPP38, DIXDC1, EIF3G, ALDH5A1, CMTM6,
CHCHD2, ABCC1, CALCRL, TGFA, ARL4A, GPX4, RPL36, ITGA6, EIF2S3, FOLR1, CFD, TFF2, IFITM3, TBC1D9B, SLC25A14, IL1RN, SLC39A4, TMBIM1, C5, F2RL1, FERMT2, IL6ST, ALDH2, AGR2, STIMATE,
AVPI1, TFAP2C, RAB40B, HERC5, FTH1, SORD, MAGEB2, COBL, FZD5, MPO, CASP10, DMTN, VNN1, S100P, CYBA, MYH10, CD40, HSP90B1, CARD10, SRSF6, TYROBP, MUC5AC, TGFB1, APOA2, GSTA1,
TPM2, FABP4, CAVIN1, EPB41L4B, PLG, ARG1, ATP9A, LYZ, HNRNPH1, XK, PROM1, TMC5, MUC5B, ALDH1A2, PRSS8, BPI, TPPP3, PDZD8, CNN2, ID3, ETS2, EPCAM, DLX2, OLFM4, ISG20,
NQO1, PDE4B, PNPLA2, HBD, AOC1, CCN2, COCH, AZGP1, AMBP, MST1R, RNASET2, SLC6A14, CAMP, RPIA, PLLP, PRKAR2B, SCD5, IGF2BP3, NEBL, FAM171A1, SLPI, MRPL23, IFRD2, SERINC5, TMSB15A,
KLF5, EIF5A, ALCAM, ENC1, COLEC11, LSM5, NFATC3, HSD17B11, AREG, METRN, CANX, TNFRSF21, EPPK1, COL10A1, GSTP1, CHRDL1

Gene set: SA-1457810
